Organism: Homo sapiens
Source: Enrichr library LINCS L1000 Chem Pert
Set type: genes differentially expressed after treatment with a drug or compound
Resource: https://clue.io/

Up-regulated or higher (265):
DDX4, TADA3, C5, CDH3, IGSF9B, ZC3H7B, POU5F1P4, CHRNA9, CFH, SLC27A3, NQO2, HSD17B11, CRY2, KRIT1, TJAP1, PTPRF, SLC30A10, AMZ2, EP300, PHGDH, LAP3, SRPK3, BAP1, HFE, SLC38A6,
CANT1, CLEC16A, DGCR11, IMPG1, DICER1, CLN3, PLSCR2, CCL25, HSP90B1, VWA7, AZGP1P1, PRKCI, NOP16, TMEM258, XK, SPINK2, PODXL, RBM15B, FBL, RFX1, PLP1, ADAMTS7, ALDH18A1, CBLL1, NPEPL1,
CELF3, EDEM3, DBH, CPD, CTF1, TRIM13, CENPI, EN1, MELK, CEP76, ERLIN1, SIKE1, TBC1D9B, LOXL1, RPL31, SOD2, MAGEB2, CD40, ABAT, RNASEH2A, CASP6, KXD1, ATP5MJ, CTBP1, PRCP,
PPARG, POLR2J, DAP, ADCYAP1, CPA4, RFC2, PAX4, MVB12B, AASS, GLP2R, NRG1, LYRM1, DPF2, INVS, CDH15, SQLE, GAPDH, CASKIN2, MPIG6B, NREP, CYLD, BSPRY, NR0B1, FOXJ2, IGHM,
CALU, MTHFD2, DERA, PTK2B, EPOR, TMEM97, ZNF91, CEACAM1, ABCD3, JPT2, RFPL2, CNGB3, KLHL21, C11ORF48, ST18, REG1CP, GTF2E2, APOE, ANKRA2, SMYD3, HADHA, TEX41, FOXC2, CDHR1, AURKA,
CEP97, SIRT3, SSTR3, EML3, ARHGAP35, CNTN1, ANO1, DCLK1, NR0B2, COL4A3, GLRX3, ADH5, FN1, HNF4G, POLG2, JMJD7, EDA, LOXL3, PLSCR4, PLXDC1, CD81, RER1, SRGN, CA14, ADCY2,
C11orf71, SLC38A7, DNAH9, SERPINB13, AKAP9, CYP2J2, PCDH7, SPACA9, DNAJC9, PPWD1, RHOV, ANKRD12, COL8A2, CALM3, BNC2, CHAF1B, COL11A2, SNAPC3, SLC3A2, PLS3, CACNA1I, DVL1, DTL, RIMS2, FAM168B,
DDX18, PKLR, MAIP1, TAF4, ADD3, ICAM3, CEP170, SLC22A1, MIA2, PLCE1, MNAT1, CENPC, ANKRD10, DMD, SOX11, HOMER2, RREB1, ZNF586, ADAM10, PAN2, PKP3, NOTCH1, HEG1, RITA1, ATP11A,
GRID2, SRC, STK25, CCDC59, SMG7-AS1, DCAF10, POLR3F, SLC35F6, CLU, ITGB3, ABRAXAS2, ENSA, ATRX, ALDOB, APEH, PLXNA1, RNF34, STXBP2, AMT, ETV2, RGS5, CETN1, TLCD3A, NABP1, ERGIC3,
BCL2L14, AKAP8L, PLXNB1, CCDC186, NPHP4, HSPH1, SLC25A13, SLC29A1, ABCA1, IL17RC, REEP4, CAPRIN1, SYNGR3, RRP8, ARHGAP33, PACC1, ERC2, ZNF862, ASRGL1, UBE3B, FBXL6, RPL18, RPA1, C2CD5, EDA2R,
NUDT21, SLC35E2A, APPBP2, DYNC1LI1, JUN, BDKRB2, SPPL2B, PPP1R14B, CEP68, RNMT, PODNL1, BBX, ATG4B, PRX, ESR1

Down-regulated or lower (75):
NR3C1, ATF5, KIAA0509, PTPN21, KCNJ13, NRCAM, F7, COX5B, AGPAT1, LPCAT4, COPB2, H2BC5, KCNJ14, CCDC33, CCN2, NR3C2, DOCK2, ALCAM, HPN, NRXN2, CTSE, FBXO11, GLRA2, ARF1, CMPK1,
CBX8, CLINT1, AUH, MTERF3, CMA1, NAV2, CLIC4, BLMH, NUP210, ACSBG1, NRAS, CD24, PLK1, AGGF1, FCGBP, CAPN6, NPR1, INTS3, DLEC1, ALDH7A1, HK3, HAND2, FZR1, ARL1, IFT74,
CCDC40, NRSN2, CNOT4, HSPG2, H2AC6, CPNE3, BLNK, CCDC30, ATP2B1, H2AC4, BCL6, ALG8, IRAK3, TOR1AIP1, CIB2, BNIP3L, NRTN, AURKA, GPR135, LPGAT1, BMAL1, FN3K, YRDC, SNTB2, HESX1

Gene set: CPC006 VCAP 6H-chemistry 2804-10.0
